Organism: Homo sapiens
Source: Enrichr library RummaGEO DrugPerturbations 2025 (part 2 of 2)
Set type: genes differentially expressed after treatment with a drug or compound
Resource: https://rummageo.com/

Down-regulated or lower, continued:
NOLC1, HNRNPC, TOMM40, ZNF398, LAPTM4B, CCDC138, CHMP2A, GRIP2, SEMA3C, ST13, JAG2, PMM2, ZNF689, RUMY4, PUS1, XPO5, BCCIP, TPM1, SNF8, NUP133, COX4I1, DHX9, PSMA7, KIF22, B3GALNT1,
CEP85, PNPT1, CACNG4, UTP18, COQ8A, RPL10A, HENMT1, KDM1A, PXDN, BIRC5, FBXO6, ZNF496, NUP35, GNPAT, PPP2R2C, ALDH18A1, PMEPA1, UBE2R2, HSD17B10, LSM14A, RPL12, SETDB1, JMJD4, ASCC1, POC1A,
DENR, EGLN3, HNRNPA3, EID3, TIPRL, SF1, CHCHD6, PFDN6, ECI1, DNAJC11, PCYT1A, SLC25A15, PITRM1, TESMIN, HDHD5, DTNBP1, EIF3C, TWNK, PARK7, WT1, ACAD9, CHLSN, SRSF9, ATP5MK, CLTA,
AFAP1L2, TLCD1, EIF2B5, LYPLAL1, GAS2L1, UQCC2, GOLT1A, MTX1, TRIM24, AURKAIP1, DHFR, MT1X, RPS23, CNOT7, TOMM70, SEH1L, SUGT1, RUVBL2, IARS2, TMSB10, PPIC, CDK2AP2, MRPS27, NPC1, IGF2BP2,
MAP6D1, DDI2, UBE2Z, GAPDH, PRDX1, TMEM69, TAF5L, CHD1L, SSU72, B3GNT6, CUEDC2, POLR1E, ABHD10, PSMB2, IDI1, PAFAH1B3, HNRNPDL, TCEA1, CBX1, KRT18, RPS24, LACTB2, SH3RF3, EIF4H, RBBP8,
EZH2, MGAT4A, RRP9, PPP2R2D, COPZ1, FAM13B, TAF12, SPINT2, RAI1, FAAP100, MRPL24, WDR12, CDK1, THOC1, COG2, ENOPH1, SPRYD7, YBX3, HNF4G, TUBGCP2, SFXN2, GRID1, RPS15A, HINT1, RPSA,
DNAJA3, GHITM, IGSF9B, TMEM138, TCTN2, EIF5AL1, OR6C6, ZNF777, CCDC112, FXR1, UBE2C, DNAJB11, CCDC107, GTF3C6, ESD, BAG3, GOSR1, BANF1, NPM3, AVPR2, TTC13, WWC2, DNAJC19, PHB2, NKX6-2,
EIF3H, LRRC8D, RAB40C, EEF1B2, OCLN, PSRC1, CENPA, NDUFS6, NIPSNAP2, DTYMK, ANAPC7, MRPL23, TOMM5, TNFAIP8L2-SCNM1, SNX3, CSDE1, DCAF13, PRPF19, B9D2, L1CAM, CCDC74A, THAP3, MRPL38, CRLF3, CNBP,
R3HDM1, HNRNPH1, SLF1, TXLNG, G3BP1, MAD2L2, BUD13, NGRN, EIF4A3, SLC41A1, LSM10, MISP, KCTD1, EXOSC3, LDHA, NPB, AP3M1, ATP5MG, ASPNAT, RRAGD, THAP4, CEP63, RAB20, NABP2, NUP205,
PPIH, LARS1, PCDHGA5, CCDC50, HOXB4, GADD45GIP1, POLR1B, CDCA3, CSNK2A2, EXOC3L2, VPS36, ANKRD27, PRMT3, NDUFB10, ABCC2, ERP29, LTO1, GPS2, EIF2B1, PCNP, RPL35A, ANKRD40, PRIM1, TMEM11, NQO2,
SLC25A30, PDLIM1, SYT15B, NOL12, TSLIG1, URB2, NDUFAF8, NUDT15, ELP5, NRBP1, PPP1R8, MRPL13, COL11A1, HNRNPH3, ATAD3B, BOP1, CARS2, TFB2M, CDCA7, SNUPN, TFG, AFG3L2, NDUFB8, QTGAL, RSL24D1,
DESI2, CLPTM1L, PGAM4, NIP7, FDPS, GLB1L2, CCT8, HDAC4, DDX46, PIK3CB, LARP4, NAT10, ARHGAP32, CCDC167, TDG, UMPS, MSRB3, NFYB, NUDT16L1, CETN3, BUD23, PAF1, RMC1, UQCRFS1, RNPS1,
IDE, ATP5MF, EIF3G, SOX18, ELFN1, RPL39L, FBL, CUL5, MED19, ZNHIT6, BZW2, MAFA, C17orf75, CPPED1, CKAP2, FAM204A, THRAP3, FIGN, SUMO2, PPAN-P2RY11, CEP57L1, CDK11A, CCNB2, TAGLN2, SHLD2,
EDIL3, CCNB1, COL5A2, C19orf53, JPT1, NPM1, NME1, RAB11FIP2, EIF3M, PAK1IP1, TUBA1C, ARHGAP19, HBQ1, TIMM10, G2E3, SPDL1, BCL7A, POP5, MIMS1, KCTD3, DNAJC9, ZNF586, PHF7, SMPD2, SENP3,
SMU1, NOP14, RPL18, CRYBG1, IBA57, MRPL36, SLC7A5, ADPRS, CTBP2, SCRIB, TRNP1, LTAP1, CEP170, SS18, DARS2, ECSCR, MTRFR, ZNF598, HSPE1, ZNF507, WDR53, MCMBP, TACC3, CHRAC1, COA4,
RNF187, SNAP47, EIF5A2, DPCD, SEPHS1, SUPT16H, XPR1, RAP2A, DTD2, EIF3B, SARS2, ELAVL1, EYA1, PRKAR2A, MRPL55, C17orf78, COX5A, FKBP4, TATDN1, C1QBP, RBFA, NAA50, LDLR, HSPA1L, DBF4,
PARN, PKN2, TRIM7, DLGAP3, GCSH, ERN2, MIIP, SERP1, SNAPC3, NIT2, SLC25A21, MDFIC, CDC123, MRPL18, ZMYM1, TAF1A, RPL7L1, RPP21, DNPH1, LCORL, COL4A5, KCNQ2, DNAJC5, TMX2, ARL3,
SRRT, NUP37, SVBP, DNLZ, DAZAP1, RPS8, SNRPB, HMCES, PTRHD1, AIDA, AATF, ADRB2, TSNAX, ZNF124, BCOR, PKP4, DYNLL1, NDUFB5, MRPS35, MRPS15, SLTM, MID1IP1, PSMG4, BCHE, USP7,
NAT9, BCL2, KCMF1, DPF2, NGDN, KITLG, ZNF593, CIP2A, GLYR1, ZNF146, SYDE1, TFAP2A, MRPS16, ARHGAP33, NUDT2, ZNF692, ELK4, CZIB, COQ5, HMOX2, SERBP1, SOAT2, RAD17, ADSL, UBN1,
SLC24A5, TUBB6, ISOC2, NTS, FBRSL1, ATP5PB, JADE1, LANCL2, PLK1, NELFCD, TMEM126A, PSMD13, HSPA8, FAF1, NOL7, FKBP1A, BUD31, DZIP1, MRPS11, HNRNPR, EIF3D, B4GALT2, WDR74, PDHA1, LRRC59,
SDHB, JRK, PGAM5, UCK2, SLC19A2, SNRPC, PSMG1, CCNJ, RPL30, MTREX, MRPS22, EPB41L4B, CEP78, RANBP1, MGLL, RCC2, AMIGO2, HMGN2, PWWP2B, DDX18, TBC1D12, APTX, RNF26, MRRF, ATP2B3,
TESK1, IFT122, LAMC3, LARP1, EPHA5, TOMM40L, ALG3, ZNF197, LAS1L, DDIAS, UQCRC2, GTF2H2, SNRNP40, METTL26, PLPPR3, CKS1B, ARL6IP1, ERAL1, SLC16A1, E2F4, MRTO4, ACTL6A, DPH2, AMOTL2, SAP18,
NMD3, CCM2L, NDUFA10, UBE2T, CYB5R5, NTHL1, CHCHD3, NDUFS5, ERO1B, DHFR2, NUDT1, CENPF, FARSB, MRPL49, ANLN, INTS7, MATCAP2, MIS18A, PUS7, PSMC4, U2AF2, ZNF639, SGO2, RPL11, UBE2I,
VEGFC, TSPAN15, ACTR5, RPS17, MACROH2A1, CCT5, OTUD6B, RCC1, IMPACT, TIMM13, CENPS-CORT, CKS2, PHB1, PSMA1, SEMA3D, POLR3C, SMTNL2, FOXQ1, SRMS, ZNF704, PCDH7, TACC2, PRMT1, MRPS30, PRC1,
SHCBP1, CAV1, NAA10, IMPA2, FRA10AC1, GAS2L3, FAM107B, UTP14A, CDK15, KPNB1, INPP5F, MIA3, YKT6, TMEM79, YWHAQ, ZNF804A, AGBL5, RRP12, DUSP12, SMC4, ORC5, STEAP1B, MSTO1, AIFM1, RYK,
DLL3, SSR2, NOM1, UQCRH, ZNF446, HACD1, WDR77, TCP1, KIFC1, RCSD1, MT1A, GFER, TMEM97, PCID2, MVK, TBCB, FOXK2, FN3K, KPNA2, RPP30, SERF1B, MRPL37, PTP4A2, PFKP, TMEM39B,
RAB3IL1, MPHOSPH6, COX20, IVNS1ABP, APIP, URI1, FAM168B, HOXB6, TUSC1, MRPL52, LMNB2, PERP, ATF5, CABYR, AK8, GPN3, ALYREF, SYNCRIP, AHCYL1, EBPL, KLHDC4, RPL38, PRPF3, GSPT1, RRS1,
NCAPD2, TRA2B, ACO1, PPP4R1, CA8, ONECUT3, NVL, PPP6R3, SLC6A8, KIF11, HNRNPK, TOR3A, CENPV, SPRTN, NHP2, MFGE8, WTIP, CCNH, PPP1R14A, PDSS1, MEMO1, REXO2, PPIE, CREG1, TXNL4A,
CPSF6, GMEB1, RGS20, AIMP2, PPM1H, COX15, TOP2A, MRPL1, EGLN1, NOSIP, VIM, YES1, ZWINT, CEP97, TUB, RTCB, IPO4, IPO9, C8orf58, SAC3D1, CEP20, NFATC3, ANAPC5, RBMX, AJUBA,
ILF3, GPX4, BTNL9, GLRA3, RPL15, PRPS1L1, TIMM50, VTA1, SLC4A8, RABGGTB, B4GALNT4, PPP1R42, TMC7, POC5, ADISSP, HSPA14, PGF, YRDC, ZFP91, ZNF546, EEF1D, PIK3C2B, MAEA, HYPK, LRRC58,
CAV2, SLC35F3, EIF3A, DVL3, SKA3, NDUFAB1, MT1E, MRPS7, IDH3B, ATIC, RABIF, EXOSC1, MMAB, FSAF1, AK1, LMNB1, LYRM7, CCT7, ALKBH2, DDX51, FARP2, TTC27, RADX, TYW3, POLR2I,
ARL4A, TENT5B, MTSS2, ATP5F1B, H3-3B, ITPA, TMEM14B, CFL2, CCT3, RPL37A, UQCRC1, GLE1, HABP4, COA7, TIMM23, PPP1CC, MEIOB, SLC29A3, CHPT1, DEPDC1B, POLE3, FBXW11, SAMD1, TLK2, SACK1D,
KIF2C, PFKFB3, RIOK1, H2AZ1, MAP7D3, MPC2, XRCC6, NLN, MRFAP1, U2SURP, NCBP2, ZNF346, MRPL9, HOXB7, SNRPF, FMN2, RPL6, PCYT2, THSD1, RP9, FABP5, ENTR1, TEX30, COPS6, WDR35,
BTN3A3, GTF2H2C, RPL22, XRRA1, C1QTNF12, RPL35, ERLIN1, NEK3, NINJ2, PCBD1, PTPRF, DDX3X, RUMY2, UTP6, CS, MYL12B, RAVER2, DDX59, KLHL12, HDGF, SLC25A13, MRPS17, WSB2, MRPS23, TMEM183A,
ATP5MC3, RPS2, S100A4, GATA2, WAC, SRP68, PIR, GNB1, KIF4A, FARSA, AUNIP, PROC, LAP3, DHX37, CCDC86, DKC1, MRPL21, AXL, MSANTD3, INHBB, CDC23, EEF1AKMT4, EIF1, POLR2C, DGKZ,
PPIA, KIF14, RAB7A, DHDDS, LPIN2, TRAP1, DHX32, ZC3HC1, PLXND1, MAIP1, SERF1A, C1orf35, GFM1, TPX2, BOD1, UBE2S, RER1, NUTF2, DYRK3, LSM12, FTSJ3, EDN1, ALKBH5, ANGEL2, NDUFA12,
RBBP7, EIPR1, SSRP1, PSMD2, ADIPOR2, UBE2G1, NOB1, CAPRIN1, PBX3, ZSCAN5A, UAP1, MRPL12, FNBP4, SPINDOC, PPP1R9B, SRSF3, TAF9, PABPC4, TIAL1, TXNRD1, PTBP1, HSPA9, EIF2A, ARF1, SND1,
PRKCI, PHF19, SMG5, RACK1, HNRNPA1, AK2, GAR1, MBD4, HDDC2, MRPL40, MORC2, DNAJC6, CACNA1H, NUDT6, RBM4, GPN1, MAGOHB, ANAPC15, ZNF488, PEBP1, QRSL1, TROAP, TARDBP, MRPL41, POLR1H,
PRPSAP2, INO80E, GLRX2, HCCS, BUB3, GLUL, ILF2, RPS27, VAPA, POLR1G, MRPL30, MRPL3, UCHL5, DPH1, ZDHHC18, CCT6A, MTRR, VCP, TSEN15, ATP2A2, CDC25C, HARS1, DEPDC1, MTCL1, PTPN2,
BRIX1, VDAC2, ESRP2, GEMIN4, TIMM21, DENND10, IFITM2, HLTF, HAPLN3, ID2, SLC25A19, CASC3, HSPBP1, MRPS9, POLDIP2, SAE1, TUBB4B, PTPN14, PRR11, RAB5IF, PSMC3, MYPN, PPP2R5A, KIF1A, COIL,
ZFAND4, POLR3K, RNF135, KAT2A, UCP2, HAX1, TCF7L1, CMSS1, GRHPR, RPS15, AIRIM, ADGRG6, RAN, NSFL1C, H1-10, CHTOP, DCUN1D5, GAPT, UXT, POLR3G, LZIC, KRI1, KIF20B, RAB4A, GPS1,
AGK, ELAC2, MRPS34, TEAD4, NDUFA9, SPIRE1, VCF1, MRPL46, PCGF6, AGO1, PSMD3, AKT2, RPL3, METAP1D, PTPMT1, EXOSC7, HOXC8, PPA1, STK32C, RFLNB, NHLRC2, PDCD5, ARL6IP4, EFTUD2, NOP58,
PPT1, KRTAP11-1, ZNF649, ANXA6, ANP32E, QTRT1, KCTD15, ENO1, HYLS1, NEU3, SDC1, CCDC51, RPL8, TOMM22, EARS2, FUBP1, KHDRBS3, HSPD1, MKI67, ATG3, PIAS3, UTP4, SNRNP25, KIF23, PDCD2,
ZNF695, RPP40, APRT, GSE1, RRP15, STK24, DBNDD1, MYG1, RPL27A, QTRT2, AP2M1, WASF1, TMEM14C, GEMIN2, CDV3, WDR4, CEP43, POLR1A, ECHS1, NOC2L, WDR26, UTP11, XTBD1, NUF2, RPL13A,
ZNF202, KNSTRN, APEX1, TPM2, WDR3, EEF1E1, COQ7, HMGB2, SNX18, ZNF511, DNAJC2, TRIP13, RPS19, TSEN34, RUVBL1, BAG1, RBM28, BCAS4, COA6, NEK2, ZNF281, KHDRBS1, AARSD1, RAB35, NUDC,
CHCHD1, ZFYVE9, DOHH, EIF4A1, NCEH1, MT2A, CHORDC1, TRIM59, RPL5, DNAAF5, SRGAP2, PACSIN3, SLX9, ZNF544, SLC25A5, IQCB1, SNRPD2, UROS, FAM216A, UPK1B, SLC35B1, PFDN2, PCBD2, KNOP1, POM121,
NDUFA8, NAA25, NDUFB4, CENATAC, SLC4A2, DCTPP1, TIMM44, HNRNPU, HNRNPAB, RHOBTB3, CD68, DPF1, SDHD, UTP25, NT5C3B, ECT2, PRKAG2, ZPR1, RFC4, SOX21, RPUSD4, CEP55, LYRM4, NOP16, PLCH2,
COX6B1, TUFM, PAM16, BAIAP2, EIF1AX, CUL4A, MMADHC, RPS11, CCDC137, ENTPD1, DEPDC7, INCENP, IFT22, CPT1A, TBCA, RPL4, TRIM65, METAP2, ACBD6, PES1, PTDSS1, NOP56, NES, TIMM17A, PDE3B,
FAM53B, PSMD4, TCERG1, FLNC, PSMB5, PACC1, COX17, C1orf198, CTPS1, TMEM254, TARS3, RBM22, NAXE, RPN1, TCFL5, TRAPPC3, MALSU1, RIOX2, MRPL4, ADSS2, ODF2, ST3GAL4, FBXO28, YBX1, GDNF,
PRCC, PSMB4, MRPL58, ZIC2, EIF3F, PPM1B, MRPL47, WDR46, RGS10, BCL7B, CAMK2G, TYMS, PRDX3, NUP93, HSP90AB1, ASRGL1, NSMCE4A, IRAK1, C10orf90, CSE1L, CDC16, NT5DC2, JPT2, YWHAE, TAF4B,
HEATR1, GEMIN5, NSDHL, TRMU, ZNF485, MIX23, HNRNPF, C8orf33, STIP1, AURKA, MRPL15, LSAMP, WDR43, EEF1AKMT2, MVB12B, PRELID1, SOAT1, NUDCD2, PABPC1, RHOT1, MRPL42, KIT, ENDOG, UPF3A, ARHGAP11A,
RPS6KA4, NME2, DNAJA1, NLE1, ATPAF1, RHEB, EI24, RIOK3, UNG, RACGAP1, PARP1, HMOX1, NDC1, CISD1, GALNT2, CACYBP, PPP1R35, SLC35D4, RNASEH1, TRIM6-TRIM34, GTF2H2C_2, WDR5, ANP32A, USP13, KGD4,
EVA1B, EXOSC10, UTP20, SPPL2A, PPP1R14B, CCSAP, PODXL2, RPL36, PMF1-BGLAP, PSMC5, OAT, ADGRL2, RSU1, DCAF10, IPO5, SAAL1, PNO1, EIF2S3, IPO7, GPRC5C, FGFR2, NUAK1, NCK1, CNST, FUS,
GLDC, MRPS5, MRPL20, CDC42BPA, NCOR2, RHNO1, DDX10, DRAP1, PHF5A, ENSA, CTNNA1, KMT5A, RUFY1, AFAP1L1, RBM24, DFFA, CDCA8, MCRIP2, PRKCA, NOL6, TBX2, KIF3C, MAPKAPK2, CEP57, EIF3I,
USP54, RSL1D1, CLUH, POLR2H, SRSF4, RAB11FIP3, NDUFC2-KCTD14, SRPRB, TMEM218, RBM17, AKIP1, HMGB1, CENPL, CYCS, DDX56, PPFIBP2, TRMT6, SGF29, CDCA7L, SRP9, SURF2, ASPM, CCNI, AP2B1, MRGBP,
FLOT1, DLAT, PARL, PSMD8, EPHA2, NCAPD3, GPATCH4, SGTA, STOML2, BNIP1, RPLP2, C19orf33, NTMT1, SFXN4, NEO1, CDC73, UBQLN4, HSPA12A, CEBPZOS, EBNA1BP2, RNF182, CGREF1, TAF5, SUPV3L1, UGT8,
NDST1, GRPEL1, ZCCHC2, TMEM223, WNK1, MRPS18B, ETF1, GGPS1, RPF2, GMPS, FBXO17, VPS72, VDAC1, DLX2, RNPEP, COQ3, HMMR, ADM, NAA20, CTNNAL1, TC2N, CDKN2C, NDUFS4, STK26, PCCB,
MED13L, CAPZB, BASP1, KCNJ2, CPSF4, ANKRD54, CENPE, RABEPK, ZNF787, CWF19L1, C11orf98, MAPK9, FOXF2, PAGR1, PPME1, MRPS14, CES1, CDC20, CCAR1, PLCXD1, DMAC2, NDUFB9, PDAP1, SAP30, CKAP5,
GYG1, AP1M2, CD320, MMP17, SMC3, ANXA7, LLPH, B3GALNT2, RUMY1, TRDMT1, SOWAHC, RSKR, EIF2B3, DGAT2, NUDT5, HSPH1, SPAG5, BLMH, REXO4, MORN1, CERS2, CLSTN1, H2BC3, HOXC12, DDX47,
MICOS13, HSBP1L1, STN1, CABLES1, SRSF7, PPP1R2, JAK1, ANP32B, HRAS, BRMS1L, PTTG1, ENAH, DPY19L3, EIF3J, TUBA1B, SNU13, PDIA4, NDUFS2, HNRNPA2B1, LBR, RPS3, FZD2, EPHA4, OIP5, TMED2,
FOSL1, IGF2BP1, SOCS4, AMN1, PPRC1, U2AF1, DDX1, SF3B4, MRM2, GLRX3, TSR1, UBE2D2, FOXM1, MRPL11, SNRPA1, SRSF1, CUTC, EMD, NUP98, PRDX5, TPM3, SH3KBP1, MRPS26, BORA, THOC3,
TFCP2, HJURP, GTPBP4, REXO5, MPG, PDCD2L, ARHGAP24, NUCKS1, STUB1, KRT10, BOLA2B, WDR75, UBAP2, MDH2, ORMDL2, SPATS2L, ZBTB44, SNRPE, RPL19, BPNT1, HNRNPM, NRDC, RPL7A, RPS21, RPS20,
LSM2, ZMYND11, RBM8A, UQCC3, BMS1, PTMA, UBTF, PTEN, FAM174B, UBE2M, KARS1, PIMREG, EIF3K, DNAH14, NT5C, MTCH2, IMPDH2, PSEN2, UBA2, B4GALT4, ZBTB5, PSMB7, OSBPL1A, PA2G4, FBXO45,
TMEM18, GNPDA1, XXYLT1, BHLHE41, SLC25A33, TMA16, SRFBP1, TXNDC5, LDHB, DOLPP1, PIM2, ATP5MC1, ERCC2, MGST1, IFRD1, TPP2, UBA5, NDUFS8, DDB1, AK6, COX6A1, PYCR2, IDH3A, ABCG2, ARHGEF39,
STRBP, RCC1L, NENF, TIMM8B, CAPN2, PGP, FRMD3, RPS5, EDF1, GIT1, NUP88, ATMIN, SNRPA, DNAJB6, SELENOH, CCT2, REPIN1, MAPKAPK5, NDC80, ARL16, CDK2AP1, KANSL1, EIF2D, PFN2, EXOSC2,
NDUFAF6, POLR3B, EPRS1, MARCHF8, ING1, ZNF385D, LYAR, TERT, CYP4X1, RPS7, ZFX, GNL2, TEFM, GPATCH1, COPRS, LRIG3, PSMD11, BUB1, BRD8, CDH18, NTAN1, NDUFV2, SF3A3, DBN1, SSBP1,
B4GALT3, PTTG1IP, LIN9, DGKE, EMC8, PFDN4, EXOSC8, ZBTB18, PSMA5, AHCTF1, NDUFAF4, GDI2, MRM3, RPLP0, ZW10, ABRAXAS2, LSM4, TLE1, CHKA, KIF20A, GTF3A, PRMT5, WDR45B, ERI3, THOC7,
TRIR, XKR7, FAR2, NARS2, SDE2, SFPQ, TCOF1, PTGES3, GRSF1, POLR3E, SDHC, RPS16, POMT1, VPS37C, ELOC, PSMB6, PARPBP, CSTF2T, DCPS, TOMM20, AKAP1, KAZN, PRDX4, KDM5B, GTPBP6,
PDCD11, UBE2G2, CCNA2, PWP1, PLCE1, MRPS24, EIF4G1, PIF1, EIF3E, HMBS, EEF1A2, NOPCHAP1, ARSJ, CCT4, PPP2CA, PPM1G, FAU, PSMC2, RPS26, TUBGCP3, FJX1, BROX, PABPN1, GADD45B, GK5,
SRXN1, PLK4, RBM34, NSUN2, MUSK, HSPB1, CALM3, PHF10, ELOA, CCDC59, IMP4, KPNA3, CPNE7

Gene list: GSE202434,GSE202438 13 V 1 TALAZOPARIB HUMAN
Study: GSE202434, GSE202438
